BE-05-KR03_10uM
Homo sapiens, Harmonizome dataset NIBR DRUG-seq U2OS MoA Box Gene Expression Profiles

Dose=10uM, 5-chloro-N4-(2-(isopropylsulfonyl)phenyl)-N2-(2-methoxy-4-(4-(4-methylpiperazin-1-yl)piperidin-1-yl)phenyl)pyrimidine-2,4-diamine, Inhibitors of Signal Transduction Pathways;ALK Inhibitors targeting ALK (Novartis, 16038120)

Link: https://pubchem.ncbi.nlm.nih.gov/compound/16038120
Set type: drug perturbation
Association: gene-drug perturbation associations by differential expression of gene following drug perturbation
Measurement: gene expression by RNA-seq

Increased expression (240):
ID3, NNMT, GPX4, RPL19, RPL37, RPL38, RPL13A, SERF2, CDPF1, RPLP1, TMSB10, RPL28, CCL4L2, RPLP2, TIMP1, TNF, SQSTM1, MRPL13, RPL31, RPS10, SELENOM, FAU, RHOC, CITED2, RPS15,
COX6B1, IL18, TCIM, MS4A15, RPS21, RPS11, MT2A, UBA52, ATP5MC2, RPL18A, CD63, RPL32, RPS27, RPS9, IL6, CCL4, SELENOP, IER3, RPL8, C19orf33, KRT17, PFDN5, CRYAB, RPL15, CST3,
CTSL, RPL36, ZNHIT1, SAA2, LTB, COX6A1, HRNR, GSTP1, MT1E, RPL35, RPL3, GRN, RACK1, C12orf57, CEBPD, RPL27A, RPS29, C3, IL32, PHC2, LRP10, CTSB, SDC4, SOD2, MYL12A,
RSL24D1, FKBP2, MZT2B, TRIP6, RPL41, CXCL8, IL4I1, ARPC1B, FTL, CCL3, ISG15, ERGIC3, TMEM256, EEF1D, S100A6, SSR4, ATP6V0B, TRAF1, A2M, BLOC1S1, CYGB, OST4, KISS1, MYL12B, RPS5,
NR4A1, C11orf86, MZT2A, INSL4, CHPF, LAMTOR4, PDZK1IP1, GRINA, CSRP1, ALKBH7, TRAF4, RNASEK, RPL23, RPL37A, OAS1, WDR45, RNASEH2A, C1S, RELB, RPS27L, RPL18, POLR2L, BAX, NR4A3, GUK1,
TLE5, RPS17, CORO1B, RPS18, ZNF90, PSMB8, RPS27A, RPS16, GLRX, NPC2, HDAC5, GABARAP, UXT, AGTRAP, SCG5, RPL35A, MIMS2, TNFRSF12A, SSR2, MFAP2, IFITM3, RPL7A, AVPI1, DEPP1, AKR1A1,
RPS24, RPL26, PIK3IP1, POLD4, RPS28, BIRC3, RPS3, COX5B, MFAP5, SAA4, NOP53, TMEM219, BCL2L1, FDXR, VGF, HLA-C, ITPA, LAMTOR2, BTG1, HLA-B, EIF3K, VPS28, RPS25, CCDC142, MMP9,
GSN, SMIM29, MAP2K3, ITGB5, RPS4X, COX4I1, GET3, RPS15A, HLA-A, CLU, TMBIM6, NBEAL1, RPL4, SYNGR2, TM4SF1, ITM2C, GSDMD, RPL12, CCL2, PRDX5, MXD4, TNIP1, TNFAIP3, NECTIN4, BBC3,
CASP4, GPX1, ARRDC1, GDF15, RPS2, RPS13, CEBPB, ELOB, RPL27, RPL9, LAMTOR1, CARHSP1, VGLL4, MYL4, GPR176, NDUFB4, PTRHD1, LUM, IGFBP7, CATSPER1, RPS19, TP53I3, PSMB4, NENF, RPL36A-HNRNPH2,
RPSA, CD59, MFGE8, NUDT22, CCL20, TOM1, SNRPD2, CREBRF, CD81, LYPLA2, SFTPA2, PLCD3, NAA80, MYL2, CHURC1-FNTB

Decreased expression (111):
RRM2 CENPM COTL1 JPT1 PTMA MTHFD2 DHRS2 TFDP1 MCM3 TPM1 UBE2C GINS2 ID1 COL1A1 HNRNPAB PCLAF DTYMK CALB2 CCNE1 REXO2 SIVA1 SRMS TUBA1B RAN E2F1
SNAPC1 FEN1 HSPA1A CDC45 MYL6 SLBP EIF4EBP1 DNAJC9 TUBB4B MELK ORC6 RBM3 DNAJC5 KPNB1 HNRNPD HNRNPA2B1 CDCA5 HMGB2 MKI67 PACSIN3 BIRC5 CDCA4 ANP32B CSE1L RANBP1
MCM10 ZWINT MTCH1 SSRP1 HSP90AB1 CDKN3 SDF2L1 STMN1 CHAF1A TK1 MCM7 EIF3C SUMO2 DNMT1 CDC6 AP1M2 MXD3 MCM6 PRPF19 EBNA1BP2 SNX5 TUBB CRABP2 EDN2 SLC25A21
HSP90AA1 NCAPH FOXM1 CYB5A GLS2 THY1 KRT80 SUV39H1 TMSB4X MYBL2 CENPF CDC20 FOXS1 CYCS UBE2T SKA2 SEPHS1 TPI1 LMNB2 PFN2 C12orf75 ANLN NSD2 SUPT16H CENPX
USP39 MPRIP POLE HNRNPU TMPO ELAVL1 BCCIP MCM5 TACC3 NUP62 ATP5MC1
